Established Environment Carcinogenesis Set1 GSE132326 2
Mus musculus, Enrichr library RNAseq Automatic GEO Signatures Mouse

Study: GSE132326
Set type: genes differentially expressed between conditions of a GEO RNA-seq study

Up-regulated or higher (250):
Gulo Patz1 Pak1 Bcl2l14 Serpinb6b Zbtb43 Tubb2b Gm8113 Ptprs Prmt2ip Pip4k2a Sdc1 Ctnnd1 Ccnb1 Paqr8 Pdlim4 Dpysl3 Thbs1 Nin Kcnj15 Me1 Marcksl1 Krt23 Ca9 Clca3a2
Pcolce Rhbdf2 Wfdc18 Rab11fip5 2810408A11Rik Cxcl16 Zyx Cnn3 Rcc1 Cldn18 2200002D01Rik Cilp Slc26a9 Pmaip1 Cttn Bid Vcl Sox4 Trp53 Tor3a Ctse Chrnb1 Phlda3 Kif20a Anxa10
Gtse1 Fhl2 Stx11 Fosl2 Pclaf Id1 Doc2b Plxnb2 Lmnb1 Dab2ip Klrg2 Tpbg Sirt6 Evpl Trf Piezo1 Plscr1 Cp Tspan1 Psca Rem2 Sfn Plod2 Trim35 Glipr2
Nfe2l2 Rin1 Kirrel3 Lama5 Fbln1 Ezr Mcm7 Als2cl Ephb6 Adat3 Slc25a24 Lcn2 Smim3 Tmem132a Sertad4 Gprc5a Cldn23 Fgd3 Tmem43 Lysmd2 Igsf9 Pea15a S100a10 Relb Lasp1
Tiam1 Kctd10 Spire2 Melk Mapk11 Ect2 Vil1 Tubb5 Cnn2 Nedd9 Ctnna1 Tgfb1 Actn1 Dynlt1a Phldb2 Nradd Faxc Ptgis Dlgap4 Pxdn Tes Tax1bp3 Id2 Ncaph Mmp11
S100a11 Dusp9 Sema3f Cdkn1c Evc2 Mmp7 Tgif1 Scara3 Ly6a Sdcbp2 Pla2g4a Pym1 Inf2 Serinc2 Phc2 Dusp10 Cldn4 Espl1 Sprr1a Eda2r Cdkn1a Mal Slc44a2 Plin2 Pik3r3
Myo1c Hmgb2 Map7d1 Cacnb3 Tpm3 Sptssb Sh3pxd2b Flna Ncs1 Tmsb10 Cldn2 Mboat1 Hmgb3 Psrc1 Serpinb9 Col1a1 Rtn4 Tcf3 Arhgap11a Cxcl17 Tuft1 Tpm4 Elf4 Ano9 Scara5
Chd3 Cemip2 Specc1 Angptl4 Hdac7 Slc27a3 Tjp2 Krt7 Cgn Krt19 Zc3h11a Mest Sptbn2 Lhfpl2 Fblim1 Plxnb1 Lypd8l Akr1cl Il34 Tnip1 Anxa2 Arl4c Cldn6 Clca3a1 Nkain1
Zfp618 Pcsk5 Nfkb2 Hmgn1 Hnrnpa1 Bgn Abca1 Cxadr Ccn1 Ubd Ets1 Epcam Rbpms Ltb Vtcn1 Hap1 Neurl1a Ddr1 Bicdl1 Lpcat4 Anxa3 Tpm1 Stmn1 Mastl Mcm3
Plscr3 Itga3 Lrfn4 Bmp1 Rdh10 Cenpe Sh3bp4 Ctxn1 Fat1 Dock11 Tinagl1 Rgs12 Myh9 Gm2663 1810009J06Rik Agrn Susd4 Clic1 Ajuba Zfp7 Tln1 Clu Serpina6 Actn4 Spag5

Down-regulated or lower (250):
1810018F18Rik, 2310061I04Rik, 4833439L19Rik, A1cf, Aass, Abat, Acadsb, Acat1, Acss1, Adap2, Adi1, Adk, Ak3, Akap19, Aldh1a7, Aldh1l2, Aldh6a1, Amd1, Amy1, Amy2-ps1, Amy2a1, Amy2a2, Amy2a3, Amy2a4, Amy2a5,
Amy2b, Ap3s1, Aqp12, Arcn1, Arfgap3, Arl1, Arl3, Asns, Atp2c2, BC004004, Bckdk, Bcl2l2, Bhlha15, Bmp3, Bmp7, Brsk2, C1rl, Cacna1d, Camk1d, Cpb1, Ccpg1, Cdc50b, Cdhr2, Cel, Cela1,
Cela2a, Chpt1, Chst2, Cldn10, Cldn8, Clps, Copz2, Coq8a, Cox15, Cpa1, Cpa2, Creg1, Ctrl, Cuzd1, Cyb5b, Cyp39a1, Dagla, Derl3, Dhrs7, Dnajc3, Dtnb, Dusp26, Edem1, Edem2, Eef1akmt3,
Egf, Egln1, Ehhadh, Elapor1, Entpd4b, Ero1b, Fah, Fam149b, Fam174b, Fgl2, Ficd, Fuca2, Fxyd1, Gabra4, Gal, Galnt6, Gatm, Ggh, Ggta1, Gjb1, Glp1r, Gm14740, Gnmt, Gorasp2, Gp2,
Grpr, Gstm2, Gucd1, Habp2, Hamp2, Herpud1, Hgfac, Hibadh, Hibch, Hid1, Hs3st3b1, Hspa13, Il6ra, Insig1, Irak1, Isca1, Itih4, Klb, Klf15, Klk1, Klk1b4, Klk1b5, Larp1b, Lcmt1, Lgals12,
Lifr, Lman1, Lrrc75b, Lyrm9, Magt1, Man1a, Mcfd2, Mims2, Mmut, Mgat2, Mpc1, Mpv17l, Msrb1, Mt1, Mt2, Myrip, Nnt, Nomo1, Nphs1, Nucb2, Odc1, Os9, P2ry14, P4hb, Padi2,
Pah, Paip2b, Pbld2, Pcbd1, Pcca, Pccb, Pdcd4, Pde2a, Pdia2, Ggt1, Pi4k2b, Pim3, Pla2g1b, Plekhb1, Plpp5, Pnlip, Pnliprp2, Prdx4, Prom2, Prss2, Try4, Prss3b, Pycr1, Qsox1, Qsox2,
Rab26, Rab3d, Rap1gap, Retreg1, Rfng, Rnase1, Rnasek, Rnf5, Saraf, Sardh, Sec11c, Sec62, Selenos, Serp1, Serpini2, Sgk1, Sgpp1, Sirt2, Slc1a3, Slc25a35, Slc30a1, Slc33a1, Slc35h1, Slc38a5, Slc39a5,
Slc39a9, Slc41a1, Slc46a3, Slc6a9, Slc7a5, Slc7a8, Smim14, Smpdl3a, Snrpn, Socs3, Sord, Sostdc1, Spcs2, Spcs3, Spmip11, Spns2, Srpra, Ssr4, Susd2, Svip, Sycn, Sypl1, Syt3, Tc2n, Tcea3,
Tcf25, Tent5c, Tff2, Tm9sf2, Tmed10, Tmed11, Tmed3, Tmed6, Tmem184a, Tmem214, Tmem248, Tmem63a, Tram1, Tsga10ip, Tspan13, Ttc7b, Ttyh1, Tuba4a, Txndc11, Uba5, Ufm1, Usp2, Vtn, Yipf6, Zg16
